Organism: Homo sapiens
Source: Enrichr library LINCS L1000 Chem Pert
Set type: genes differentially expressed after treatment with a drug or compound
Resource: https://clue.io/

Up-regulated or higher (76):
- APEH (acylaminoacyl-peptide hydrolase)
- CD44 (CD44 molecule (IN blood group))
- CREM (cAMP responsive element modulator)
- CALM1 (calmodulin 1)
- PKP3 (plakophilin 3)
- BHLHE40 (basic helix-loop-helix family member e40)
- RABL6 (RAB, member RAS oncogene family like 6)
- DENR (density regulated re-initiation and release factor)
- ATP1A1 (ATPase Na+/K+ transporting subunit alpha 1)
- PSMD9 (proteasome 26S subunit, non-ATPase 9)
- CLXN (calaxin)
- GREM2 (gremlin 2, DAN family BMP antagonist)
- NNT (nicotinamide nucleotide transhydrogenase)
- CCND2 (cyclin D2)
- CRYZ (crystallin zeta)
- DYNC1LI2 (dynein cytoplasmic 1 light intermediate chain 2)
- NFATC3 (nuclear factor of activated T cells 3)
- BBS4 (Bardet-Biedl syndrome 4)
- PTPN12 (protein tyrosine phosphatase non-receptor type 12)
- VAV3 (vav guanine nucleotide exchange factor 3)
- UTP25 (UTP25 small subunit processome component)
- CTRB2 (chymotrypsinogen B2)
- GNAI3 (G protein subunit alpha i3)
- AGO2 (argonaute RISC catalytic component 2)
- CEBPD (CCAAT enhancer binding protein delta)
- PTK2B (protein tyrosine kinase 2 beta)
- ANKRA2 (ankyrin repeat family A member 2)
- ANKMY1 (ankyrin repeat and MYND domain containing 1)
- CTAGE11P (CTAGE family member 11, pseudogene)
- CSTF2T (cleavage stimulation factor subunit 2 tau variant)
- DPM2 (dolichyl-phosphate mannosyltransferase subunit 2, regulatory)
- KRT84 (keratin 84)
- DCTD (dCMP deaminase)
- ASCL3 (achaete-scute family bHLH transcription factor 3)
- CHIC2 (cysteine rich hydrophobic domain 2)
- FN1 (fibronectin 1)
- CD47 (CD47 molecule)
- EHD3 (EH domain containing 3)
- CFH (complement factor H)
- DHRS12 (dehydrogenase/reductase 12)
- IDUA (alpha-L-iduronidase)
- CCDC106 (coiled-coil domain containing 106)
- CA14 (carbonic anhydrase 14)
- INTS3 (integrator complex subunit 3)
- TP53 (tumor protein p53)
- AK2 (adenylate kinase 2)
- DNMT3L (DNA methyltransferase 3 like)
- STX1A (syntaxin 1A)
- AMDHD2 (amidohydrolase domain containing 2)
- ATXN2L (ataxin 2 like)
- LINC00472 (long independently transcribed non-coding RNA 472)
- C1QA (complement C1q A chain)
- EPHA3 (EPH receptor A3)
- CLN5 (CLN5 lysosomal BMP synthase)
- SMC1A (structural maintenance of chromosomes 1A)
- ATF2 (activating transcription factor 2)
- CCNA2 (cyclin A2)
- GPC4 (glypican 4)
- BEGAIN (brain enriched guanylate kinase associated)
- RAP1GAP (RAP1 GTPase activating protein)
- APOE (apolipoprotein E)
- TRPM3 (transient receptor potential cation channel subfamily M member 3)
- ARHGEF15 (Rho guanine nucleotide exchange factor 15)
- NOS3 (nitric oxide synthase 3)
- SPACA9 (sperm acrosome associated 9)
- APOBR (apolipoprotein B receptor)
- CLN8 (CLN8 transmembrane ER and ERGIC protein)
- CSTF1 (cleavage stimulation factor subunit 1)
- ADA (adenosine deaminase)
- PMPCA (peptidase, mitochondrial processing subunit alpha)
- CTR9 (CTR9 component of Paf1/RNA polymerase II complex)
- DTWD1 (DTW motif tRNA-uridine aminocarboxypropyltransferase 1)
- RFNG (RFNG O-fucosylpeptide 3-beta-N-acetylglucosaminyltransferase)
- CAPN10 (calpain 10)
- ALDH18A1 (aldehyde dehydrogenase 18 family member A1)
- CARMIL1 (capping protein regulator and myosin 1 linker 1)

Down-regulated or lower (38):
- ACOT7 (acyl-CoA thioesterase 7)
- APMAP (adipocyte plasma membrane associated protein)
- ATXN1 (ataxin 1)
- CBX8 (chromobox 8)
- CDC14B (cell division cycle 14B)
- CYP2A7 (cytochrome P450 family 2 subfamily A member 7)
- DDX6 (DEAD-box helicase 6)
- DICER1 (dicer 1, ribonuclease III)
- DNAH17 (dynein axonemal heavy chain 17)
- DPYSL4 (dihydropyrimidinase like 4)
- EDEM1 (ER degradation enhancing alpha-mannosidase like protein 1)
- EED (embryonic ectoderm development)
- EP300 (EP300 lysine acetyltransferase)
- FAM120A (family with sequence similarity 120 member A)
- FBXO21 (F-box protein 21)
- GABRE (gamma-aminobutyric acid type A receptor subunit epsilon)
- GABRQ (gamma-aminobutyric acid type A receptor subunit theta)
- GPX7 (glutathione peroxidase 7)
- HLA-DMA (major histocompatibility complex, class II, DM alpha)
- HLA-DRA (major histocompatibility complex, class II, DR alpha)
- HSPH1 (heat shock protein family H (Hsp110) member 1)
- HUNK (hormonally up-regulated Neu-associated kinase)
- ITGA2 (integrin subunit alpha 2)
- ITGA8 (integrin subunit alpha 8)
- LSM14A (LSM14A mRNA processing body assembly factor)
- MAPKBP1 (mitogen-activated protein kinase binding protein 1)
- MARS1 (methionyl-tRNA synthetase 1)
- MYO1F (myosin IF)
- PRB1 (proline rich protein BstNI subfamily 1)
- PRDX6 (peroxiredoxin 6)
- RIGI (RNA sensor RIG-I)
- RXYLT1 (ribitol xylosyltransferase 1)
- SESN1 (sestrin 1)
- TIMM9 (translocase of inner mitochondrial membrane 9)
- TMEM161A (transmembrane protein 161A)
- TRIM2 (tripartite motif containing 2)
- YRDC (yrdC N6-threonylcarbamoyltransferase domain containing)
- ZNF862 (zinc finger protein 862)

Gene set: CPC012 PC3 6H-wortmannin-10.0
